# BRD-K12867552_-666_MCF7_6.0_h_10.0_um

Organism: Homo sapiens
Source: Harmonizome dataset LINCS L1000 CMAP Signatures of Differentially Expressed Genes for Small Molecules
Set type: small molecule perturbation
Association: gene-small molecule associations by differential expression of gene following small molecule perturbation
Measurement: gene expression by L1000 assay

Increased expression (185):
1060P11.3, AAMDC, ABHD3, ACOT7, ADCY9, AKAP12, AKR1B1, ALDOC, ARG2, ARHGEF4, ASMTL, ATP6V1D, BNIP3L, CALM1, CALML4, CCDC28A, CCNE1, CD47, CD52, CD55, CDKN1A, CDKN1C, CEACAM1, CEMIP, CIB1,
CITED2, CKB, CLIC5, COG5, CORO1A, COTL1, CPM, DAB2, DBI, DHRS2, DLK1, DNAJB1, DNAJB9, DPYSL2, DPYSL3, DYRK3, EDN3, EPAS1, EPB41L2, EPHX1, ETV5, EZR, FEZ1, FN1, FOLR1,
FOXO4, FUCA1, GLRX, GLS, GMCL1, GRK5, GSDMB, H1-2, HADHB, HECA, HMGCS1, HMOX1, HOXD1, HPSE, HSD17B6, HSDL2, HSPA1A, IDH2, IDI1, IFI27, IFI6, IFT57, IGFBP3, IGFBP5, IL2RG,
IL32, INSIG1, ISG15, ITM2A, ITM2C, JCHAIN, KLHL24, L1CAM, LDHB, LGALS1, LGMN, LMO3, LPCAT1, LPIN1, LPXN, MALL, MAOB, MAP1LC3B, MAPRE2, MGST3, MICAL1, MSMO1, MSN, MVP, MXRA7,
NCAM1, NDN, NEU1, NLRP2, NPC1, NPTX2, NR4A3, NT5E, NXN, PAPSS2, PBXIP1, PCK1, PCSK1N, PCSK5, PDE6D, PEG10, PLA2G15, PNMA2, POLB, POR, PPP1R3C, PRSS3, PSMB9, PTPN1, RAB29,
RAD9A, RAMP1, RAP1GAP, RAP2A, RFTN1, RGL1, RGS1, RGS10, RGS2, RIDA, RMC1, ROGDI, RPS6KA2, RRAGD, RTN2, SAT1, SEPTIN6, SERPINB9, SERPINE2, SERPINI1, SGCE, SGK1, SKAP2, SLC1A1, SLC24A3,
SLC26A2, SLC2A3, SPARC, SPTSSA, SRGN, SST, STAT1, STK17A, STXBP1, TAX1BP1, TBPL1, TCEAL2, TFPI, TFPI2, THBS2, TIPARP, TKTL1, TLE4, TMEM158, TMEM41B, TMSB15A, TNS1, TPST1, TPST2, TRIM2,
TST, TUBA4A, TUBB2A, TUFT1, TXNIP, VIM, WDR47, WFS1, WIPI1, YPEL5

Decreased expression (126):
EIF4B PNN P4HTM AKAP8 MECOM BHLHE41 EPCAM YBX3 DENND2D S100A2 TTC39A KRT15 JADE2 GRWD1 ANP32A SNRPE SORD SUV39H1 BCL6 CLU KYNU SMAD3 PLK1 MYOF IRAK1
TRIM29 USP7 ZHX2 PDGFA MRPS30 SLC27A2 IRS1 ARID1A TCERG1 EIF5A MYC NPY1R S100A8 RGS5 SPRY2 SPDEF INTS3 POLR3E PRR7 MSMB EREG WEE1 XBP1 TBX2 YWHAE
FXYD3 PLBD1 LTF CTBP1 ECPAS ATF5 RBMX IL1RN USP22 TFF1 PARP2 KRT19 GALNT7 MLPH ANP32B NRIP1 GPX2 PSTPIP2 SOX4 DST ALDH3B2 GBP1 GATA3 TACSTD2 C6orf62
PSCA MARCKS NBN CCND1 GLUL KRT13 ZMYM2 ADAM28 NUP62 MMP7 GABPB1 ZMIZ1 SFPQ KEAP1 ESR1 TPBG CKAP4 DKK1 UTP14A ZFP36L2 GSAP BEX3 TBC1D9 ACKR3 ATF1
MSL1 SERPINA1 RAB25 FOXA1 KRT14 STC2 ARGLU1 RCN1 IGF1R TP63 TP53 SLC7A1 INPP4B ADIRF CD24 TFAP2B HNRNPH1 KCNK1 SENP6 MYO5C ALDH3A1 TSKU MTMR1 RAD23B CA12
RRS1
